Organism: Homo sapiens
Source: Harmonizome dataset NIBR DRUG-seq U2OS MoA Box Gene Expression Profiles
Set type: drug perturbation
Association: gene-drug perturbation associations by differential expression of gene following drug perturbation
Measurement: gene expression by RNA-seq

Increased expression (4):
- UBA52 (ubiquitin A-52 residue ribosomal protein fusion product 1)
- RPS29 (ribosomal protein S29)
- RBM14-RBM4 (RBM14-RBM4 readthrough)
- SF3B6 (splicing factor 3b subunit 6)

Decreased expression (10):
- CRLS1 (cardiolipin synthase 1)
- JPT1 (Jupiter microtubule associated homolog 1)
- DESI2 (desumoylating isopeptidase 2)
- ZFAND5 (zinc finger AN1-type containing 5)
- TFG (trafficking from ER to golgi regulator)
- TYW3 (tRNA-yW synthesizing protein 3 homolog)
- TFAM (transcription factor A, mitochondrial)
- PLEKHM2 (pleckstrin homology and RUN domain containing M2)
- METTL4 (methyltransferase 4, N6-adenosine)
- SRRM2 (serine/arginine repetitive matrix 2)

Gene set: FD-13-TF49_1uM
Dose=1uM (Novartis)
